Gene set: Isoproterenol
Species: Homo sapiens
Database: Enrichr library Proteomics Drug Atlas 2023
Set type: proteins whose abundance changes after treatment with a compound
Resource: https://www.nature.com/articles/s41587-022-01539-0

Up-regulated or higher (146):
DYRK2, KLHL15, GPCPD1, ZNF48, ZNF431, SLC44A2, LYSMD2, RPP25, SLC35B1, POLQ, NCBP2AS2, FOXRED2, RNF41, NEIL3, F3, BRD8, PDP2, NECTIN1, GABPB2, ACVR1, PWWP2B, CGNL1, DPYD, IQCJ-SCHIP1, LSM5,
SOS2, PUSL1, AFG1L, GLCCI1, POLR3F, RAPGEF5, SORBS1, ZNF584, CCNE2, MTERF2, RIBC2, ANTKMT, RIN3, MRFAP1, PAK5, UBE2Q2, ZNF335, TRMT44, SET, REV1, ELF2, SLC35B3, DPY19L2, IER5L, ZNF451,
PEX7, MACC1, PPP1R15B, ZGRF1, PRKCQ, ABCD4, OIP5, ZNF749, PCMTD2, PIGH, CNTNAP1, E2F8, HIVEP2, STIL, ARID5B, RFWD3, HNRNPU, FAAP100, MAP2K5, ZMAT5, CASP2, TBC1D32, FGF2, PGS1, FZD2,
ACTBL2, PTDSS1, ZNF525, RAB26, ISCA2, NAGPA, PPT1, MAF1, ENDOG, TMEM222, MR1, SGO2, MBD4, TOR2A, FAAP24, SLC6A8, REX1BD, SPRTN, ARMC7, MAP3K6, ZFYVE26, BNIP2, KIAA0825, RAD51, RNFT2,
PITPNM2, ZFAND2B, EID2, RTN1, ATG4C, ATF6B, ZNF200, UBE2W, ITGB1BP1, CDX2, OGG1, ARL6IP4, ESRRA, CDK14, PLAAT3, KCTD13, NOLC1, WHAMM, SNX21, SLC25A36, ZMYND19, SLC39A8, CDC25A, FANCF, MTARC2,
ABRACL, SLC39A3, CACNB3, PES1, LIPT1, RNPEPL1, CXXC5, MON1B, SDF4, CCT6B, SOCS2, SYDE1, PLEKHH2, FANCC, SREBF2, BMPR2, TMPO, TMEM39B, NEDD4, ESAM, ZNF302

Down-regulated or lower (148):
FAM241B, EIF3C, TTLL4, MPV17L2, PRNP, EGFL7, STAB1, ZNF658, CYP1A1, NNT, YPEL5, DCAF5, NUDT18, PEA15, PLPP2, BBS9, FURIN, SLC38A2, F10, ACY1, CTSL, BCO2, ZKSCAN3, MAP1LC3B2, IMMP2L,
SIAH1, SHC4, CCN2, CABLES1, IGSF8, KPTN, SLC39A4, RABEP2, IQCE, TENT5A, TPPP, TPM4, PAIP2, COPZ1, RAET1G, RAC3, RBKS, TSEN15, PUM1, ZNF511, LYST, FBXL8, NR1H2, BLOC1S5, CYB5B,
HBA1, MXRA7, HACE1, COMMD6, B3GNT3, KLHL24, ARL4D, SPATA2L, TIMM8A, VAV1, FRS2, NBR1, PPP1R2, ATF3, CNTRL, ZNF721, PLD1, PEMT, PIP5K1C, TPM1, AZGP1, FBXO33, HAL, HYPK, HMCN1,
PFDN4, CDC42EP3, TPM3, B4GALT5, MCRIP1, UBE2NL, CES2, PPARG, PAQR7, FGFBP1, NFKBIB, GLRX, TSPAN3, FAAH, NCOA4, TMEM135, IL10RB, TMOD2, TAX1BP1, TASP1, LEPROTL1, ATP5PF, GUCD1, UGCG, ITM2B,
GRAMD2B, DISP1, PTMA, IFIH1, PTMS, KLF10, ZNF226, ATP5MF, TSTD1, TUSC2, YIPF1, XBP1, IKBKG, PGPEP1, TGFB1I1, MAN2A2, FTL, FKTN, F5, TPM2, LETMD1, SREBF1, RAB17, CLTA, KCNN4,
IFNGR1, RAPGEF2, SLC38A7, TNFRSF6B, FXN, CD63, ORMDL1, ATL1, ADIRF, SNAPIN, CD320, ABTB1, PLA2G6, ZNF646, BRMS1L, ALPK3, CRELD2, FGB, MYO18B, BORCS7, FN1, NDFIP1, APOB
